Gene list: BRD-K67868012_PI-103_MCF10A_3_h_0.04_um
Species: Homo sapiens
Database: Harmonizome dataset LINCS L1000 CMAP Signatures of Differentially Expressed Genes for Small Molecules
Set type: small molecule perturbation
Association: gene-small molecule associations by differential expression of gene following small molecule perturbation
Measurement: gene expression by L1000 assay

Increased expression (66):
- CSGALNACT1 (chondroitin sulfate N-acetylgalactosaminyltransferase 1)
- CHIC2 (cysteine rich hydrophobic domain 2)
- C1S (complement C1s)
- RPL37A (ribosomal protein L37a)
- E2F2 (E2F transcription factor 2)
- AHNAK (AHNAK nucleoprotein)
- 1060P11.3
- GAS1 (growth arrest specific 1)
- CD9 (CD9 molecule)
- PRDX4 (peroxiredoxin 4)
- C1R (complement C1r)
- ARL6IP5 (ARF like GTPase 6 interacting protein 5)
- CD59 (CD59 molecule (CD59 blood group))
- HBP1 (HMG-box transcription factor 1)
- STAR (steroidogenic acute regulatory protein)
- EMP1 (epithelial membrane protein 1)
- ACTA2 (actin alpha 2, smooth muscle)
- TCF4 (transcription factor 4)
- TSC22D3 (TSC22 domain family member 3)
- MYH11 (myosin heavy chain 11)
- LBH (LBH regulator of Wnt signaling pathway)
- AKR1C2 (aldo-keto reductase family 1 member C2)
- GSN (gelsolin)
- SFRP4 (secreted frizzled related protein 4)
- KRT7 (keratin 7)
- NEBL (nebulette)
- FHL1 (four and a half LIM domains 1)
- CHI3L2 (chitinase 3 like 2)
- S100P (S100 calcium binding protein P)
- COG7 (component of oligomeric golgi complex 7)
- SFRP1 (secreted frizzled related protein 1)
- CBLB (Cbl proto-oncogene B)
- PAPSS2 (3'-phosphoadenosine 5'-phosphosulfate synthase 2)
- FLRT2 (fibronectin leucine rich transmembrane protein 2)
- SPARC (secreted protein acidic and cysteine rich)
- SFTPB (surfactant protein B)
- RPL27A (ribosomal protein L27a)
- CD52 (CD52 molecule)
- ZMYND8 (zinc finger MYND-type containing 8)
- SORBS2 (sorbin and SH3 domain containing 2)
- KCNN4 (potassium calcium-activated channel subfamily N member 4)
- SYT1 (synaptotagmin 1)
- TPD52L1 (TPD52 like 1)
- TGM2 (transglutaminase 2)
- CCNG2 (cyclin G2)
- SFTPC (surfactant protein C)
- KIF14 (kinesin family member 14)
- DSP (desmoplakin)
- TM4SF1 (transmembrane 4 L six family member 1)
- SERPINA3 (serpin family A member 3)
- MYBPC1 (myosin binding protein C1)
- MGP (matrix Gla protein)
- SFTPA2 (surfactant protein A2)
- IGF1 (insulin like growth factor 1)
- TMT1A (thiol methyltransferase 1A)
- HOXA5 (homeobox A5)
- AKR1C1 (aldo-keto reductase family 1 member C1)
- CES1 (carboxylesterase 1)
- RPS26 (ribosomal protein S26)
- IGFBP5 (insulin like growth factor binding protein 5)
- TLE1 (TLE family member 1, transcriptional corepressor)
- KRT18 (keratin 18)
- AGR2 (anterior gradient 2, protein disulphide isomerase family member)
- MCUB (mitochondrial calcium uniporter dominant negative subunit beta)
- SEPTIN10 (septin 10)
- RPS11 (ribosomal protein S11)

Decreased expression (39):
UBE2E3, SERPINB2, TTC39A, CA2, NRIP1, HSPA2, IL1B, ISG15, SCN3A, PLXDC1, ASS1, G0S2, EGR2, TOX, CA12, SLC5A3, CREB1, PFKFB3, PODXL, SPP1, GEM, RGS5, SAMSN1, MTRR, CD24,
PRPF4, FXYD2, GATM, STC1, VEGFA, HES1, SLC6A8, ALDH2, REG1A, CXCL8, UCP2, PHLDA1, TUBB2A, NREP
